Gene list: CLDN6
Species: Homo sapiens
Database: Harmonizome dataset CM4AI KOLF21J CRISPRi Gene Perturbation Atlas
Description: claudin 6. Tight junctions represent one mode of cell-to-cell adhesion in epithelial or endothelial cell sheets, forming continuous seals around cells and serving as a physical barrier to prevent solutes and water from passing freely through the paracellular space. These junctions are comprised of sets of continuous networking strands in the outwardly facing cytoplasmic leaflet, with complementary grooves in the inwardly facing extracytoplasmic leaflet. This gene encodes a component of tight junction strands, which is a member of the claudin family. The protein is an integral membrane protein and is one of the entry cofactors for hepatitis C virus. The gene methylation may be involved in esophageal tumorigenesis. This gene is adjacent to another family member CLDN9 on chromosome 16.[provided by RefSeq, Aug 2010] (NCBI Entrez Gene Database, 9074)
Set type: gene perturbation
Association: gene-gene perturbation associations by differential expression of gene A following perturbation of gene B
Measurement: gene expression by RNA-seq

Increased expression (222):
PDK4 TRPV5 POTEJ SPHKAP TNFRSF12A ACTL10 CCNI2 PRR18 SPINT4 DUSP26 LILRB3 RORA EOMES RNF17 TMEM86B EXTL1 PTH TAS2R13 BMP3 KRT78 ALG10B TMEM121 SAA2 NR0B1 CRX
PAEP MOGAT3 LGSN LUZP4 C17orf78 CDC14C AOC1 SSTR1 CLEC2A PITX2 AMIGO3 FAM81B STAP1 CYP4A22 DYNAP HNF1B LOC105378220 FAM181A CDRT15 ANGPTL5 GMFG TLR6 SIRPB1 GOLGA6L2 MAP1LC3C
PTPRC SERPINE1 CDX2 WNT3A FABP1 TMEM229A NPPB GRXCR1 NRN1 MYBPHL SLC6A18 C8orf48 APOBEC4 ATP2B3 TDRD9 RPL3L PIWIL3 PCDH8 ADAMTSL2 OR13D1 RASAL3 INSRR OR2L5 LYLDT1 APOA2
PAX6 OR6M1 DSG3 FOLR1 SDR16C5 ZNF831 REELD1 PTPN20 CIMAP1B COXFA4L2 LHFPL7 IL19 CFAP276 CSRNP2 TMEM270 CPA5 CBY2 IL21R CLXN AQP6 ANGPTL8 MAP3K4-AS1 NAA50 TEX26 NKAIN3
KCNA7 GPR150 SPATA31F1 IGIP CYP2D6 TBC1D3I PSG9 FAM237A ADAMTSL4-AS2 CTSW DLX3 SYNGR4 B4GALNT1 CST2 CEBPE FCN1 MAGEB17 VN1R5 ACKR2 MAEL SMLR1 DAND5 DCSTAMP CHRM1 RNF222
RNF223 GLT6D1 ASB9 RHAG RNF148 CIDEA VGLL2 HBG2 DDC OTOF ZNF703 GBP4 DNAJB13 FNDC1 MAGEA2B A3GALT2 ZNF366 VAX2 GP1BB AVPR1A MORC1 KRT15 ASB5 NUCKS1 ESR1
FSCN3 ERAL1 SLCO3A1 LTB SLC39A4 DDX1 FHDC1 DYDC2 FBXO30 KBTBD3 USP1 HROB LIMA1 ZNF770 SNX1 IRAK1 ATG7 TMEM121B TCEANC STT3A LECT2 STAM LMO3 MRPS9 MTMR11
GLYR1 SH2D3C DPP3 ATG4B CISD1 KLRG1 PCM1 PLEKHA8 CATIP ZNF552 DPPA4 SLCO2B1 PCDHGA5 TUBA4B HNRNPA3 SLC2A3 GDI1 TMEM87A CHRNA9 EFNB2 LEF1 PLP1 WDR36 KMT2A SLC26A6
SCO2 SH2B3 EFHD2 LSM12 ZZZ3 MAP7D2 MID1IP1 MED22 UGT3A2 GRHPR PSMA7 PRTN3 MRPL53 NFAM1 PRR22 SFXN3 HIPK4 CCDC110 UBP1 NOL11 BFAR SUFU

Decreased expression (134):
TMT1B, HAL, GIPR, ADGRG3, ABCC9, DCST2, RAG1, OVCH1, CLDN6, SLCO6A1, MYO16, IL2RB, NRG2, NLRP2, UBE2L5, GPRC5D, ALLC, TMEM45B, TOMM40L, GPBAR1, SP100, TNS4, C1orf146, CFAP65, ACP3,
NECTIN4, ELFN2, CAPN9, DIP2A, ERVFRD-1, ENPP6, GNLY, SLC16A6, SLC16A8, FBLN7, USP50, PRRX1, TM4SF19, ENOX1, KLF4, IP6K3, ADGRD1, C2CD4B, ERICH6B, HLA-DOB, INSL3, BTNL9, CXCR6, SIDT1, LCT,
ZC3H12A, FIBIN, CTBP1, RASL11B, PRR5, RNF8, ELAPOR1, PRB3, CSRNP1, WNT5A, SDR42E1, FOXL2, VRK2, EXT1, PTGES3L, LHX1, HMCN2, SDC2, BTRC, ZNF148, ZBED4, STXBP5, INHBE, FBN1, IQUB,
MPLKIP, PLSCR4, CENPL, FKBP15, ADPRHL1, C19orf33, FANCC, RANBP2, NT5DC1, KISS1, ZNF471, CRTAC1, ADM5, DAZAP2, KYNU, CNIH2, RCC1L, MATN4, NCBP1, NME4, PLEKHG1, REV1, PGAM1, RHBDD3, CEP44,
ALKAL1, WDR93, INSYN2A, H4C9, HAUS4, HELZ, BMP2K, FGFBP3, GRB14, GDAP1L1, GJC1, RBM11, H4C3, FBXL20, BCCIP, HSPBAP1, CADM2, FEN1, WNT9A, UNC93B1, TET3, CUZD1, ANG, RPL32, SPAG7,
TBCE, SELENOW, SLCO5A1, VTI1A, RIPOR2, SERF1B, TPM1, SSBP2, ADAMTS1
